Set: PAK1 knockdown 96h A549
Species: Homo sapiens
Database: Enrichr library L1000 Kinase and GPCR Perturbations
Set type: genes differentially expressed after knockdown, knockout, mutation or overexpression of the named gene
Resource: https://clue.io/

Up-regulated or higher (300):
A4GALT, ACKR4, ADAMTS6, ADGRB2, ALDH1A2, ALK, ALOXE3, ANGEL2, ANO3, AP3M2, APBB3, ARGLU1, ARSD, ASMT, ASMTL, ATG3, ATP6V0A2, ATP8B3, AVPR1A, BCKDK, BIRC7, BLZF1, BPNT1, BTBD18, C14ORF56,
C16orf95, C8ORF60, CACNA1C, CACNG5, CAMK1G, CAPN1, CCDC170, CCDC28B, CCK, CCZ1, CD1E, CDC37, CDH4, CDKL5, CEACAM8, CERK, CERNA1, CFAP46, CHIC2, CHRNB4, CHRNE, CKB, CLUL1, CNNM1, CNOT2,
CRYBA2, CRYBA4, CRYGB, CSPP1, CTSS, CYP2W1, DCAF13, DDO, DDX3X, DDX51, DGKG, DKFZP434C153, DKFZP547G183, DNAH3, DNAH6, DNAH7, DNAH9, DNAI1, DOCK3, DTNB, DUX4L8, E2F8, EEF1AKMT3, EFCAB6, ELK4,
ELL2, ELOC, ELP1, EML3, EPOR, ERC1, ESRRA, EXOSC1, FABP6, FAM120C, FAM135A, FAM204A, FETUB, FGF22, FGF8, FLJ11710, FLJ42627, FRAS1, FRAT2, G3BP1, GABPB1-IT1, GABRB1, GAD2, GADD45A, GALR2,
GJB3, GK3, GLE1, GLRA3, GLTP, GLYR1, GMEB2, GPALPP1, GPR22, GPRIN2, GRAMD1C, GTPBP1, H2BC11, H4C13, HBE1, HBEGF, HCG4, HCN4, HHLA1, HLA-DMA, HOXC13, HR44, HUWE1, IFNA21, IFNA5,
IFNA7, IFT54, IL21, IL33, INSL5, IRAK3, ITGA9, KCNA4, KCNK13, KCNV1, KDM4D, KIAA1654, KIR2DL5A, KLF17P1, KLHDC2, KLHL18, KLHL27, KLHL35, KRI1, KRTAP2-4, LOC100093698, LOC100287387, LOC100507164, LOC220077, LOC728855,
LRRC36, LRRC37BP1, LSAMP, MAP6D1, MAPK14, MAPK8, MED12, MED21, MEP1B, MGC2752, MGC2889, MICOS10P1, MKRN3, MLXIP, MMP27, MOCS3, MOGAT2, MSH3, MTMR3, MTNAP1, MTNR1A, MTRF1L, MTUS2, MYCBP2, MYO3A,
NABP1, NCF2, NEK1, NFATC2IP, NKRF, NOL4, NOP14-AS1, NOTCH3, NPPA, NPR2, NR2E1, NR2F6, NUBPL, NUP160, NYX, OR1E1, OR2H1, OR2J3, OR2S2, OSBPL7, PAWR, PCDHA2, PGLYRP4, PHIP, PIGF,
PIN1P1, PIP5K1B, PLCXD1, PMCH, POLR2C, PPP4R3B, PRDM5, PREX2, PRKG1, PRX, PSG11, PSG3, PSMD12, RAB11FIP3, RAB30, RAB36, RDH8, RFX1, RGS7, RPE65, RPL23, RPS6KA6, RRN3P1, RSL24D1, SBNO1,
SCN1A, SFRP1, SHC3, SHOX, SLAMF1, SLC18A3, SLC1A1, SLC35A1, SLC39A9, SLC6A20, SLC8A1, SLC9A1, SLCO1A2, SLITRK2, SNORA21, SNX27, SOCS1, SORBS3, SPAG8, SPAM1, SSX7, ST20, SULT1E1, TAAR5, TAF13,
TAPT1, TAS2R10, TAS2R14, TBX5, TCF20, TCF7, TEC, TEKT2, TEX2, TEX28, TH, THPO, THUMPD2, TM4SF5, TMCO6, TMEM143, TMEM8B, TONSL, TP53AIP1, TRAF3IP2, TRAP1, TREM1, TREX2, TRPA1, TSPYL2,
TTLL5, TXK, TXNRD1, UBE2B, UBE2D3, UCHL5, UPK2, USP27X, USP29, UTP25, VN1R1, WARS1, WDR19, WDR41, WWP2, XCR1, XIAP, XPNPEP1, XYLB, ZBTB33, ZC3H3, ZNF215, ZNF280B, ZNF562, ZXDB

Down-regulated or lower (300):
ABCB9, ABCC2, ABHD11, ACADS, ACP6, ADAMTS9, ALDOC, ALKBH4, AMELY, ANKS1B, ANXA11, AP4M1, APBB1, APBB2, APEX1, ARMC6, ARPP19, ARRB2, ATP5MG, ATP6V1F, ATP8B2, ATXN7L1, B3GAT3, BLVRA, BNIP3,
BORCS6, C1orf105, C1QBP, C6orf47, CACNA1S, CACNG1, CAMSAP1, CAPRIN1, CASD1, CASKIN2, CASQ2, CBLB, CCDC57, CCDC9, CCHCR1, CCNL2, CCR6, CD24, CD3G, CDKN2B, CDO1, CHD3, CHRD, CHST11, CLCN1,
CLIC1, CMKLR1, CNGB3, COA1, COL6A1, COQ10B, COQ6, CPNE7, CRYGC, CSRP3, CT55, CUZD1, CXCR3, CYP19A1, CYTH4, DAG1, DARS2, DBNDD1, DDB1, DDB2, DNAAF1, DOCK1, DOK4, DPF3, DPYSL4,
EIF2B1, ELOA, EMC1, EMSY, ENDOU, ENOPH1, ENTPD2, EPHA1, EPRS1, F2R, FAH, FAM110D, FANCC, FBXL2, FBXO40, FGF17, FIS1, FLT3LG, FOLR2, FOXN3, FRS3, FUZ, FXYD7, GDI1, GFRA2,
GMEB1, GOLGA2P5, GPATCH8, GPN2, GPR137B, GPR35, GRB10, GRK2, GRM1, GRM6, GTF2H4, GUCA1B, GUCY2D, HADHA, HIVEP3, HLA-DOA, HMGB3P1, HMGN2, HOMER1, HOXD9, HRC, HRH1, HSD17B14, IAPP, IDH1,
IFNAR2, IL19, INPP5B, INS, INTS6, IPCEF1, ITGA10, JMJD1C, KCNC4, KCTD2, KIF3C, KIFBP, KLK13, KMT5B, KRT37, LAX1, LHB, LHFPL2, LILRB1, LIMK1, LOC254896, LOC730227, LRP3, LYRM9, MADCAM1,
MBD3, MINAR1, MLX, MMRN1, MORC2, MOSPD3, MRM1, MRPS14, MTERF1, MUC13, MUC6, MVB12B, MYF6, MYOZ1, NAALADL1, NEDD4L, NIPA2, NOD2, NRIP3, NRP2, OAT, OCEL1, ODF1, OGG1, OR10C1,
OR1F2P, ORMDL2, P3H3, PACSIN2, PAK1, PAOX, PCDHA5, PDCD6IP, PDE3B, PDIA5, PECR, PEG10, PELP1, PEX13, PFN1, PGK2, PIWIL2, PJA1, PKM, PLA2G3, PLEKHH3, PLGRKT, PLSCR1, PLXNC1, PNMA2,
PNPLA2, POU3F2, PPME1, PPP2R5B, PSCA, PSMB6, PTDSS1, PTGDR, PXMP2, RAB2A, RAB3D, RAB4B, RALGAPA1, RANBP6, RASSF1, RBBP5, RBM4B, RCE1, RDX, RMND5B, RNF126P1, RNF146, RNF8, RPL12, RPL26,
RPL30, RPS10, RPS13, RPS24, RPS29, RPS4X, RRP7A, RXYLT1, S1PR4, SAMD4A, SCGB1D2, SCLY, SCNN1G, SEMA4F, SETD5, SGCE, SGK2, SHISAL1, SHPK, SIRT1, SLC25A24, SLC41A3, SLC49A3, SLC5A5, SLCO2B1,
SLITRK5, SMARCD1, SMNDC1, SNCAIP, SOX4, SP110, STK38, STK4, STRA13, STRADA, STYXL1, SULT4A1, SUMO2, SUMO4, SUPV3L1, SVIL, SYT11, TACC1, TAF1C, TBL1XR1, TBX6, TBXAS1, THTPA, TIMM10, TJP3,
TMEM160, TMEM70, TMSB15A, TPM3, TRAK1, TRIM14, TRIM3, TTLL3, VEZF1, VPS37B, VSIG10, VWA7, WNT16, YWHAZ, ZBED1, ZBP1, ZBTB32, ZC4H2, ZKSCAN3, ZNF189, ZNF3, ZNF609, ZPR1, ZSWIM8, ZWINT
